Organism: Homo sapiens
Source: Enrichr library LINCS L1000 CRISPR KO Consensus Sigs
Set type: genes differentially expressed after knockdown, knockout, mutation or overexpression of the named gene
Resource: https://maayanlab.cloud/sigcom-lincs/#/Download

Up-regulated or higher (247):
PSAT1, MATN2, FAM111A, MSLN, RRAD, VWF, OSBPL3, TMEM176B, COL1A2, FAR2, SPON2, ARHGDIB, IFI44, CHAC1, TFPI2, RGS5, SLCO1B3, IFIT1, CXADR, PLN, CXCL14, SLC39A8, PDZRN4, HS3ST1, OAS2,
NSG1, CST1, PTCH1, F2RL1, MYH11, ATP1A2, TXNIP, IL33, HOXB6, LYPD1, ASPA, HLA-C, RET, ACSL5, QPCT, ZBTB18, BHLHE41, TRIM36, PLAAT4, SCUBE2, TXN, GPRC5A, HSD11B1, S100A8, GNAS,
AEBP1, DPYSL3, TM9SF3, OLR1, LRP4, CMAS, GIMAP6, GPX2, NEFH, ITPRID2, ZNF586, AGR2, EMP2, ANOS1, INSR, HNRNPA2B1, CLIC5, PRUNE2, ISG15, APOL1, ADA2, NQO2, NLGN4X, SPINK1, TMED5,
REEP1, STEAP1, ADAR, SLC35E2B, IFI44L, S100A12, TNFAIP6, ANXA4, DAPK1, MTR, HGF, NTS, BTG2, NVL, COL1A1, CD93, COPS7A, IFI6, PTPN3, KIF13B, PELI1, PRPF4, CYP39A1, CASP10, CXCL3,
NDNF, NDC80, MXRA5, ADGRF5, OPHN1, LAMC1, MTUS1, LAPTM4B, CALCB, LHFPL6, RBP1, KLK6, PSMB9, SORBS1, ADIRF, DEGS1, NPTX2, GUSB, ABCA8, GPM6B, CNIH4, SMC1A, SEL1L, SLPI, ETS2,
FCGR3B, FRZB, ASS1, PLIN2, KDM6A, CLEC2B, HOXC6, PLAT, CHL1, XAF1, CD99, HSPB8, APOD, GYG2, CYP4B1, IRAK1, ALOX5, HBB, IFI27, C7, TAP1, WDR26, SORL1, NBPF10, NNMT,
CLGN, NPEPL1, AGTPBP1, ENPP4, PPARG, YBX3, PLAC8, SORD, SCNN1A, PAK1, CHRDL1, CAV1, PIR, CYP4F3, KANK2, AQP1, CD302, PDZK1, NID2, BARD1, ITGA4, LEF1, CX3CR1, RESF1, CEACAM6,
UBE4A, C3, IFI16, ZDHHC11, SPON1, MAFB, AKR1C3, VPS28, SEMA4D, PLEKHA5, AHNAK2, G0S2, IGF1, IFITM1, NID1, ZC3HAV1, CCR2, MX1, AQP3, NRN1, FCGR2A, OLFML3, KLK8, ADD3, ADGRG2,
BCHE, CALCA, FLRT3, LAMB1, BRCA1, TFPI, NELL2, PCM1, STON1, KLK10, RMND5A, LGALS3BP, ITM2A, OAS3, PCMTD2, LCN2, EDNRB, MMP1, SERINC5, SLC1A1, CXCL1, COL14A1, MMP7, CRISPLD2, MET,
BPHL, RRAGA, CASP1, PCSK5, TMEM255A, PLAAT3, TSPAN8, HERC5, HOPX, LAMP3, ITPR3, CFI, HSDL2, MMP10, CD300A, SPARCL1, LAMA4, SYBU, PSMD4, S100P, OAS1, APLNR

Down-regulated or lower (238):
ACTN1, ADAM12, ADAMDEC1, AKAP8, AKIRIN1, ALDOA, APOBEC3B, APOH, ARHGAP17, ARMCX1, ASPH, ATP6V0E2, ATP6V1D, BANF1, BANK1, BCAS4, BCL11A, BCL2A1, BEX4, BSG, BSPRY, CA11, CA12, CA2, CA4,
CADM1, CALR, CAPG, CAPN6, CCNB1IP1, CD177, CD19, CD22, CD27, CD59, CD79A, CD79B, CDR2, CHI3L2, CITED2, CKB, CLCA1, CLDN7, CLDN8, CLU, CNN3, COG5, COG7, COL2A1, COL9A3,
COPE, COX7A2L, CPE, CRABP1, CRLF1, CSTA, CXCL12, CXCL13, CXCR5, DAB2, DAD1, DCXR, DDX3Y, DHRS1, DIO2, DLK1, DNAJB2, DNMT3A, DRC9, DSP, DUSP2, EFEMP1, EFHD1, EFNA3, EIF1AY,
EMX2, ENO1, ENPP2, ERBB4, ETHE1, EVL, EXOSC4, FAM162A, FPGS, FSCN1, FST, GABRP, GADD45G, GALNT1, GLS, GPX1, GRAMD2B, GUCA2A, HMGCS2, HPCA, HSD11B2, HSPB1, ID3, IFRD2, IGFBP5,
IKBKE, IL17RB, IL21R, IL32, JUNB, KCNN4, KDM5D, KLF9, KRT14, KRT15, KRT16, KRT17, KRT23, KRT5, KRT81, LDOC1, LGALS2, LITAF, LMO4, LOX, LOXL1, LRBA, LRRC8D, LSP1, LTB,
LTF, LYRM4, LYZ, MAMLD1, MARCKS, MB, MBD2, MMP9, MRPL40, MRPS12, MRTO4, MS4A1, MS4A12, MSMO1, MT1E, MT1F, MT1G, MT1H, MT1HL1, MT1X, MUC5B, MXRA7, MYB, NDRG2, NDUFB5,
NUPR1, NXPE4, OXA1L, PADI2, PAX5, PDE2A, PDE8B, PDLIM7, PDP1, PEG10, PEG3, PFN2, PGAM1, PHACTR2, PKM, PLA2G2D, PLAGL1, PLOD2, PLPP3, PMP22, POLD4, PRB4, PRSS21, PTK2, PTPRCAP,
PTRH2, PYY, RAB32, RGS13, RHOD, RIPOR2, RNF167, ROGDI, RPS4Y1, RPS5, RRS1, RSL1D1, RTL8C, S100A14, SCRG1, SERPINB2, SFRP1, SGCE, SGK1, SH3BGRL, SIX3, SLC16A1, SLC25A1, SLC35A3, SLC5A6,
SLC6A8, SMAD1, SMCO4, SOCS1, SORBS2, SOX9, SPHK1, SPIB, SPINT2, STATH, STC2, STXBP2, SULT1C2, TCF4, TCL1A, TF, TGFB1, THBS1, TIMM22, TLK2, TMED3, TMEM131L, TNFRSF11B, TNFRSF12A, TNNT1,
TOX, TPM4, TRPS1, TSPOAP1, TWF2, VASP, VEGFC, WDR7, ZG16, ZIC1, ZNF277, ZNF652, ZNF91

Set: KIR2DL1
